Organism: Homo sapiens
Source: Enrichr library RNAseq Automatic GEO Signatures Human
Set type: genes differentially expressed between conditions of a GEO RNA-seq study

Up-regulated or higher (250):
PPFIBP2, NCAPD3, MANF, DBI, SERP1, FOXO3, ADAMTS1, DUXAP9, PSMD8, SMS, ATP1A1, APPBP2, FNBP1L, PER1, KCTD9, EFNA5, TPM1, SNAI2, GLYATL1, FRYL, DOCK4, ELOVL7, CPEB4, SASH1, NAT1,
SELENOP, RBM24, PAK1IP1, OR7E47P, KCTD3, LAMA3, CDC42EP3, ENDOD1, KLF15, SLC22A3, KRT18, ITGAV, PNPLA8, SAT1, C1orf21, FOXD4, SIM2, SEC23B, PICALM, SLC25A37, ACSL3, FOSL2, ZNG1A, KLK2, VLDLR,
LRCH1, FICD, HS3ST1, CBLL1, LIFR, NEDD4L, MERTK, PTPN9, THRAP3, ECI2, CSNK1A1, ROR1, LRIG1, GLUD1, SGK1, RDH10, KCNN2, FZD5, FAT1, PDLIM5, COL12A1, NPPC, NKX3-1, SORD, ABCC1,
MTMR9, RAB3B, TMPRSS2, CHRNA2, CLDN8, FKBP5, MBOAT2, SHROOM3, MTOR, RAB4A, MCCC2, OTULIN, FBXO38, DNM1L, UBE2G1, NAMPT, TTN, GRHL2, IGFBP3, STK17B, ZNF518B, DNAJB9, ZBTB16, FAM8A1, SLC15A2,
MAP9, KLHL29, PACS1, ATG101, HSPA5, ZMIZ1, TUT7, CAMKK2, INTS10, CENPN, PRKCA, ZNF217, LPAR3, TSKU, SORD2P, JAG1, ODC1, NDRG1, SLC41A1, KIF5C, TSC22D1, NFKBIA, SPDEF, AKAP12, MAF,
NDFIP2, JAM3, HERPUD1, OSBPL8, ACAD8, ANKH, GREB1, CCDC141, BBX, F5, FBXW2, UBB, EFCAB12, FYRD1, VCL, NSMAF, SLC45A3, PIK3AP1, THRB, NUP58, TIPARP, GLYATL1P2, TES, PPP1CB, ZDHHC9,
TSPYL2, SLC39A10, CEMIP2, KLK3, SEC24D, TNFRSF10B, ELL2, STEAP4, TRIM24, ALDH1A3, HMGXB3, CAP2, SLC2A3, MNMIP1, B2M, LRRFIP2, MPC2, MAK, ATAD2, USP10, EDEM1, MPHOSPH9, DIPK2A, LOX, GBF1,
PMEPA1, GOLGA2P7, CDYL2, KRT8, LONRF1, PEA15, SLC25A33, H2AZ1, STK39, ELOVL5, WWC1, BEND4, OTULINL, ARID5B, ERBIN, CSGALNACT1, TMCC3, KLK4, MALT1, SLC16A6, ERN1, SCAP, TPD52, CARMIL1, C1orf116,
BMPR1B, TBC1D8, MICAL1, SLC38A4, GUCY1A1, TP53I11, TNFAIP8, IRS2, USP43, HIPK2, F2RL1, SLC38A2, GLUL, WNT7B, PDS5B, GADD45G, SPATA2, PLPP1, RHOU, HERC3, ZBTB10, TGFBR3, SNX25, NR4A1, NFIB,
ABCC4, MKLN1, FGD4, IGF1R, LCP1, DHCR24, TBC1D1, PPFIBP1, PGM2, KDM7A, SOCS2, PTPRM, CYP2U1, DNAJC3, CREB3L2, RNF152, GOLGA4, MAP7D1, ERRFI1, SDCBP, SLC7A11, PHF8, ZNF385B, EGLN2, ABHD2

Down-regulated or lower (250):
ARL6IP5, UBP1, FAM217B, TFAP4, PKNOX2, NETO1, NOP56, ZNF239, RCAN3, NPTXR, BMF, TPCN1, C2CD2, OCLN, FOLH1, MANEA, POLR3H, PSD4, TNFSF15, TULP4, SLC9A2, DKC1, PDCD11, SLC5A3, CSTF3,
ABLIM1, BAMBI, LUZP2, SERBP1, TUBA4A, BLNK, BARD1, LDHA, PER3, ZNF618, TARS3, NBEAL2, TRIM68, ACKR3, SCARB1, RFX3, AC240274.1, ST7, COBL, PRKD1, COLEC12, HOXB13, TMEM63C, AHNAK2, NCR3LG1,
MACF1, LRP8, NIPAL3, DFFB, PIK3IP1, CPNE3, TLE3, SLC30A4, TMEM97, SYBU, AIDA, SGMS1, DDC, ACSL1, ITGA6, PLEKHH1, GTF2H2C, PIK3C2B, VTA1, FAM111A, ZNF680, MARVELD1, ADGRG6, BX004987.1, PIP4K2B,
ZBTB43, MIA3, CYTH3, PEG3, UBQLN2, SRCIN1, PLA2G4F, RASSF5, GRB10, CAMK2N1, PKP4, DSEL, MAPT, NIPSNAP3A, MRPS25, LRRC20, ATP11A, TRERF1, SUSD6, WDR3, MAT2A, KLF13, IGIP, LRRN1, HSD11B2,
CILK1, RABL3, SRGAP3, DENND1B, HMGCS2, HMGN2P46, GUSBP1, SDC4, SLC7A2, NUAK2, CCDC88C, LARP1, CDH26, SPTLC3, SLC9A7, NUDT4, AADAT, TGM3, DGKH, EGLN3, ARHGEF37, GULP1, SLC44A1, C1QTNF3, KDM6A,
MAB21L4, TMEM131L, TTF2, ST3GAL1, ITGA2, TUB, LGALS8, CLDN4, CNKSR3, KBTBD11, PKM, FN1, THNSL1, FARP1, UGT2B15, SLC46A1, GALNT7, PLCB4, EXPH5, RAB27B, CCNG2, NLE1, AC068279.3, PIK3R1, ALDH1B1,
NAV1, CBFA2T2, SCNN1A, SCD, TARBP1, TMEM123, NAPEPLD, GTF2E1, RP4-800G7.2, PODXL, NRP1, ENOX1, ARHGAP29, FIGNL1, CBLN2, ERGIC1, CTDSPL, BCHE, CAMKK1, KLHL21, ADGRE5, DHRS13, FAM216A, PFAS, DOP1B,
MYC, FLNB, NABP1, TMEM144, AR, TNFRSF21, DIS3L, FAM86C2P, ATP8A1, KCNH8, PIK3R3, PLD1, CYB5R5, CPT1A, HSBP1L1, TMEM138, RP1-152L7.5, ATP1B1, SLC19A1, NBPF1, RP11-1023L17.1, OR51E1, MAP2K3, GASK1B, TTYH2,
PLPPR1, RP11-124L9.2, RAI14, MBLAC2, NFKB1, HEG1, COQ8A, TP53INP1, MMP16, URB1, LRIG3, MACIR, SVIL, DCTPP1, ENTR1, UTP25, TRIB1, ABCC5, PPP2R2A, MANBA, STXBP5L, ATP2B1, PMS2, GATA2, PBX1,
FRMPD2, GARNL3, ZNF703, ATIC, ENC1, CH507-42P11.8, ABCA12, ACP3, NOP2, FERMT1, RNF43, ENO1, SLC6A11, PURA, RAB26, MAP3K8, OAF, TXNRD1, NAIP, CHDH, SEH1L, CERK, NOLC1, TRIM25, WDR35

Gene set: Methylated Chd1 Ar-Dependent Translocation GSE64529 1
Study: GSE64529
